BRD-K84881516_Thiophene-2-carboxylic acid benzothiazol-2-ylamide MLS-0446110.0001_A375_6.0_h_10.0_um
Homo sapiens, Harmonizome dataset LINCS L1000 CMAP Signatures of Differentially Expressed Genes for Small Molecules

Set type: small molecule perturbation
Association: gene-small molecule associations by differential expression of gene following small molecule perturbation
Measurement: gene expression by L1000 assay

Increased expression (22):
- 1060P11.3
- ACSL1 (acyl-CoA synthetase long chain family member 1)
- ADM (adrenomedullin)
- ARPP19 (cAMP regulated phosphoprotein 19)
- CA12 (carbonic anhydrase 12)
- CDH2 (cadherin 2)
- CDKN1C (cyclin dependent kinase inhibitor 1C)
- CYFIP2 (cytoplasmic FMR1 interacting protein 2)
- GOLGA8A (golgin A8 family member A)
- HOOK2 (hook microtubule tethering protein 2)
- LPL (lipoprotein lipase)
- NEFL (neurofilament light chain)
- SPINK2 (serine peptidase inhibitor Kazal type 2)
- SRC (SRC proto-oncogene, non-receptor tyrosine kinase)
- STUB1 (STIP1 homology and U-box containing protein 1)
- TKT (transketolase)
- TLE4 (TLE family member 4, transcriptional corepressor)
- TNIK (TRAF2 and NCK interacting kinase)
- TRIP6 (thyroid hormone receptor interactor 6)
- UCHL1 (ubiquitin C-terminal hydrolase L1)
- VCAN (versican)
- ZBTB18 (zinc finger and BTB domain containing 18)

Decreased expression (27):
MECOM, PYCARD, TXNIP, IFI16, CPE, CCT2, LPAR6, ALB, SPINK1, CAMK2N1, LGALS4, ASS1, FST, GC, MXRA5, NT5E, KRT23, CD40, ZFP36L2, SERPINF1, CSRP1, TRDV3, RGCC, TRD, TRIB2,
VAMP8, FABP1
